# Isotretinoin-125 mg/kg in Corn Oil-Rat-Liver-5d

Organism: Rattus norvegicus
Source: Enrichr library DrugMatrix
Set type: genes differentially expressed in rat or human cells and tissues after a compound
Resource: https://ntp.niehs.nih.gov/drugmatrix/

Up-regulated or higher (314):
Tmem135, Popdc2, Akt1, G6pc1, Cnn3, Ddx24, Tbca, Ttc13, Pdk4, Atp5po, Atp2b1, Atp6v1h, Nudt4, Camk2n1, Itih4, Psma5, Serpina10, Carhsp1, Tmem176a, Psmb4, Rps17, Cyp51, Aadac, Pnrc1, Manf,
Auh, Clp1, Psme1, Tor1aip1, Cp, Galnt2, Npm1, Clpx, Lyve1, Nherf1, Prdx1, Cyp2c6, Btf3, Hnrnpk, Prxl2b, Banf1, Stat3, Fyttd1, Ets2, Pon1, Sub1, Fam162a, Clic2, Tmem50a, Oasl,
Klf6, Slc38a4, Ang, Psma1, Psmc1, Gda, C13h1orf115, Prodh1, Gadd45gip1, Dpyd, Vtn, Cyp3a9, Pfdn5, Igfbp2, Ints13, Cldnd1, Hspa5, Dnajc3, Rab38, Cebpd, Adtrp, Mat1a, Aifm1, Rnaset2, Hsd17b6,
Psmb2, Creg1, Txn1, Ddx27, Man2a1, Kmo, Cyp2c22, Serpina3n, Srd5a1, Pyroxd2, Dynll1, Smim14, Tpt1, Fmo3, Jun, Mrpl18, Rnase4, Ethe1, Pck1, Psme2, Ppp1ca, Cxcl1, Psma2, Desi2, Lurap1l,
Trappc6a, Irf7, Lrba, Tacr1, Mccc1, Rps3a, Apcs, LOC100910973, C9, Nfatc4, Emc3, Pdia3, Sod2, Nr1h4, Amacr, Psmb9, Ccl6, Araf, Skap2, Uqcrc2, Eef1b2, Prkar2a, Ppp3ca, Vegfa, Havcr1,
Etfb, Sppl2a, Lias, Zfhx4, Pcbp1, Vps29, Copz1, Ddx6, Pdlim1, Urah, Hspa8, Cpne3, Park7, Rps20, Glod5, Lamtor2, Scn4a, Ndufs7, Cfl1, Zdhhc20, Tmem98, Pts, C3, Gsta3, Plbd1,
Ppif, Tnfrsf9, C1qc, RGD1309362, Fmo5, Rb1, Adora3, Ube2r2, Bzw1, Aldh6a1, Ctsc, Mbl1, Mrpl43, Prelid1, Rpl23, C4bpa, Ube2b, Serping1, C4bpb, Smad5, Timm23, Ube2l6, Ccdc167, Gnmt, Mal2,
Egfr, Gchfr, Cox7a2l, Npc2, Gcgr, Gc, Churc1, Id3, Ndufb8, Avpr1a, Upb1, Proc, Mtch2, Apoa5, Azgp1, Cyp2e1, Bckdhb, Pabir1, Fgb, Chchd3, C1qa, Asgr1, Oaf, Tmem218, Taldo1,
Dhrs3, Rps10, Hadh, Psmb10, Mmp2, Stt3b, Cmbl, Acadvl, Cdc42, Serpina3c, Usp18, Rnf128, Cisd3, Icam1, Tpsb2, Btg2, Id2, Tgm2, Lamp2, C1qb, Mrpl45, Fbxo7, Pdlim5, Alas1, Enpp3,
Atp5pb, Nnt, Bkgd, SULT1C1, Atp6v1a, Adamtsl4, Cd302, Ei24, Rab8b, Uqcrh, Mtarc2, Cideb, Yipf1, Pecr, Stard10, Selenoi, Eci3, Cxxc5, Hibadh, Nit2, Oas1k, Lrp11, Farsb, Lamp1, Sar1b,
F5, LOC685548, Cyp26b1, Fbp1, Sert1, Ndufb7, RGD1561181, Rnf130, Cyp3a18, Enc1, Scp2, LOC120101643, Csde1, Vdac3, Ehhadh, Pfdn2, Jmjd1c, Paics, Bsg, Cisd1, Psma4, Arhgap8, Ndufb11, Nqo1, Irf2bpl,
Tmem205, Rps19, Sod1, Acsm2, Fads3, Atp5f1a, Crot, Ndufs2, Ybx1, Grpel1, C1qbp, Mrps35, Nme2, Rnd2, Kynu, Rnf5, Shfl, Acox1, Rpl32, Gadd45a, Ninj1, Hacl1, Agxt2, Hmgn1, Atp5f1c,
Rpl35a, Gbe1, Ccnt2, Nipsnap3a, C1s, Psma6, C2, Mxd4, Hprt1, Cnpy3, Orm1, Rps8, Txnip, Zfp36l1

Down-regulated or lower (286):
A2m, Abat, Abca8a, Abcb11, Abcc2, Abcc6, Abhd2, Abi1, Acaa1b, Acaa2, Acadl, Acadm, Acads, Acly, Acox2, Acp2, Acsl1, Acsl3, Acsl4, Acss2, Adh1c, Adi1, Akr1a1, Akr1c14, Akr1d1,
Akr7a3, Alad, Alas2, Alb, Aldh3a2, Anpep, Anxa1, Aox1, Apoa1, Apoa2, Apoc1, Apoe, Arap1, Asgr2, Asic3, Tat, Atp5f1d, Atp5mc2, Atp5mc3, Baat, Babam2, Bola1, C18h18orf32, Ca3, Ca5a,
Canx, Cavin3, Cbs, Cd74, Cdc50a, Cdh1, Cdo1, Cdv3l1, Cela1, Ces1c, Cldn3, Clk4, Cmpk1, Comt, Copa, Copb2, Cops4, Cox5a, Cox7b, Cpa1, Cpb2, Cpn1, Cpq, Cpt1a, Csad,
Csrp1, Cth, Ctsf, Cxcl12, Cyb5a, Cycs, Cyp1a2, Cyp2a2, Cyp2c11, Cyp2f4, Cyp3a23-3a1, Cyp4f6, Cyp7a1, Dab2ip, Ddc, Decr1, Depp1, Dgat2, Dhrs1, Dhtkd1, Dnase1l3, Uox, Dnpep, Dpp4, Dpys,
Dram2, Ebp, Eif2s1, Eif4a1, Enpp2, Ephx1, Fabp1, Fabp7, Fads1, Fads2, Fahd2a, Fbxw5, Fetub, Fkbp11, Ftcd, Fth1, Furin, Gamt, Gars1, Gclc, Ghdc, Gjb1, Gk, Glul, Gnpnat1,
Grhpr, Gsta2, Gstm1, Gstt3, Gusb, H1f0, Hal, Hao2, Hoga1, Hp, Hrg, Hsd17b10, Hsd17b2, HSD3B, Hsd3b7, Hspb8, Hspe1, Htra1, Iah1, Ibsp, Igfbp3, Il1rap, Inpp5d, Insig2, Itih3,
Katnbl1, Khk, Klkb1, Ldhal1, LOC100125365, LOC302085, Ltap1, Ltbp4, Maob, Me1, Mgat1, Mif, Mlycd, Mpc1, Mpst, Msmo1, Msrb1, Mtarc1, Mvd, Mvk, Myh9, Nap1l4, Napa, Ndfip1, Ndufa5,
Ndufb10, Nedd8, Nomo1, Notch2, Nr1h3, Nrep, Nsdhl, Nudt7, Osgin1, Otc, P4hb, Pah, Papss2, Pbld1, Pccb, Pemt, Pgap6, Pgrmc1, Pgrmc2, Phb2, Phlda3, Pigr, Pitpnb, Plbd2, Plg,
Pmpca, Pmvk, Polg2, Ppp1r3c, Prdx2, Prdx4, Prg2, Prkd3, Prodh2, Prph, Qprt, Rab29, Rack1, Rarres2, Rbm8a, Rcl1, Rdh11, Reep6, RGD1565157, Rida, Rnf10, Rpl10, Rpl10a, Rpl6, Rps15,
Rps6, RT1-Da, S100a4, S100a9, Sc5d, Scarb1, Sdf2l1, Sds, Sec22b, Selenbp1, Sephs2, Serp1, Serpina11, Serpina3m, Serpind1, Serpini2, Shmt2, Sigmar1, Slc10a1, Slc19a2, Slc22a1, Slc22a18, Slc27a2, Slc37a4, Slc38a3,
Slc6a13, Slco2b1, Slpi, Snrnp25, Sparc, Spp2, Srsf11, St3gal6, Stac3, Stmp1, Sult1a1, Sult1e1, Sult2a1, Sumo3, Tbce, Tcp1, Tfrc, Tln2, Tmed9, Tmem14c, Tmem97, Tollip, Tram1, Tsku, Tspan12,
Tst, Tyrobp, Ugdh, Ugp2, UGT1A6, Ugt2b15, Urod, Use1, Uso1, Vkorc1, Wbp1l
